# Molecules Normalize Cysteine Cathepsin GSE143144 2

Organism: Mus musculus
Source: Enrichr library RNAseq Automatic GEO Signatures Mouse
Set type: genes differentially expressed between conditions of a GEO RNA-seq study

Up-regulated or higher (250):
Pmp22, Ctla2b, Cd86, Pde6a, Cebpb, Atp6v0b, Itsn1, Mmp27, Gdf15, Plek, Tmf1, Atp6ap2, Ctsl, Anxa9, Ifitm2, Idh1, Aph1c, Paox, Ninj1, C2cd2l, Gm14434, Cdk15, Osbpl8, Slc25a5, Ankrd12,
Atp6v0d2, Alkbh5, Prkar1a, Cd93, Slc39a1, Ctla2a, AW822252, Mcfd2, Slc39a2, Sumf1, Tmem14c, Cipc, Cnnm2, Ccr1, Cgnl1, Ifrd1, Tm9sf3, Kctd12b, Edil3, Ifitm3, Arl8b, Pf4, Crem, Fabp4, Itgb3,
Atp6v1c1, Fabp5, Cnpy4, Lhfpl2, Gramd1b, Lasp1, Cd200r4, Lamp1, Cert1, Memo1, Pam, Tmem165, Tcirg1, Cers2, Diaph1, Kitl, Cd28, Sh3bgrl2, Ms4a7, Cenpa, Hpse, Rragc, Ttyh2, Ufsp2, P2rx7,
Mcoln3, Metrnl, 4930529C04Rik, Spcs1, Dynlt1b, Ctsk, Ms4a6c, Gm4767, Kpna2, Palld, Slc6a1, Lrrc8a, Rfc5, Atp6v1a, Gla, Atp1b3, Wtap, Nherf1, Klkb1, Gpnmb, Ctcfl, Mcl1, Pla2g7, Rorb, BC031181,
Sgpl1, Galc, Ncapg2, Atp6v0c, Ankrd44, Npc2, Tceal8, Mrc1, Tceal9, Lrp4, Marf1, Arl11, Timp2, Usf2, Serpinb6a, Ms4a6d, Pecam1, Htr1b, Abracl, Pcmtd1, Sh3bp5, Gm14414, Gm7389, Npffr1, Cenpo,
Nus1, Spp1, Sgpp1, Cd4, Chmp5, Slc31a1, Rragd, Ccl9, Cystm1, Zfand2a, Prune2, Sumo3, Igfbp5, Eaf1, Cd53, Tmem154, Ca13, Nceh1, Ell, Gadd45a, Fdps, Ms4a6b, Tfrc, Pak2, Antxr2, Fhl3,
Stra6l, Pld3, Tspan7, Tmem87a, Psap, Stap1, Lgals3, Thbs1, Rnf128, Hilpda, Slc24a5, Atg10, Mmp12, Scpep1, Pde7b, Dnmt3a, Fosl2, Rnf149, Cnrip1, Flrt2, Rab7, Niban2, Ldha, Pgam1, Cytip,
Abcb1a, Snx24, Clcn7, Pkm, Cblb, Mfsd1, Tnfaip2, Gm12599, Ccl7, Rbms1, Zfand6, Hmga1, Ahnak, Peds1, Trp53inp2, Gm45140, Anxa1, Igfbp4, Pdp1, Ndfip2, Cd14, Nars1, Ube2v2, Cfp, Cd36,
Gnaz, Adamts1, Slc2a1, Pde3b, Got1, Fyco1, Snx7, Ecm1, Gm14681, Cdo1, Dera, Plau, Mmp8, Gpr137b, Fcgr2b, Rassf8, Fgfr1op2, Clec4n, Ahnak2, Xylt2, Ttc39b, Pdxk, Pdcl, Clec4a2, Samtor,
Fndc5, Ppm1h, Galnt17, Slc16a3, Tfec, Slc39a11, Hmga2, Akr1a1, H2-D1, Eea1, Ptafr, Hyal1, Ggta1, Kdr, Sec13, Clec4d, Epas1, Max, Tmem65, Cxcr4, Kif1c, Tnfrsf26, Nbr1, Ier3ip1

Down-regulated or lower (249):
Abca9, Abitram, Acad9, Akap6, Akt3, Aldoc, Anapc2, Ank, Ankrd52, Apba2, Apex1, Apoe, Arhgef40, Asph, Asrgl1, Atp1a1, Atp1a2, Atp1b1, Atp5f1c, Atp8a1, Blmh, Bmal2, Btbd7, Ccdc137, Ccnd2,
Cdc42bpa, Cdh11, Cdk19, Cep112, Cep85, Ces5a, Chl1, Chrnb1, Chst15, Clk2, Cnn3, Col11a1, Col11a2, Cpt1a, Csdc2, Csf1r, Csnk1e, Ctnnd2, Cttnbp2nl, Cx3cr1, Cyp2j6, Dclk1, Ddah1, Ddr1, Ddx41,
Dgkd, Disp3, Dnm2, Dock8, Dst, Dtna, Dync1li1, Echs1, Eif4a2, Elavl4, Elovl7, Enah, Endod1, Exoc6b, Fam13b, Fcrl2, Fermt2, Fgd2, Fgf13, Flii, Fmnl3, Fnbp1l, Fut9, Fxr2, Gap43,
Gfap, Gm10778, Gm9843, Gm9845, Gmip, Gna11, Gna13, Gng3, Golm2, Gpc1, Gpr183, Gria3, Grik2, Grn, Gsap, Gtf3a, Gvin4, H1f3, H1f4, Hbegf, Hdac9, Hook3, Hpgd, Hsd17b11, Ifnar1,
Il6st, Irf2, Irf8, Itch, Itgb8, Itpr2, Jam2, Jmjd1c, Khdrbs1, Kif11, Klf9, Klhl6, Lhfpl3, Lifr, Limch1, Limd2, Lnpep, Lpcat3, Lrp1, Map1b, Map3k5, Mecp2, Med12l, Mef2c, Meis2,
Metrn, Mgat4a, Mgat4b, Micu2, Mmd2, Mprip, Mras, Mrip-ps, Msi2, Mtrnr2l7, Myh9, Myo10, Myo6, N4bp2, Nanos1, Nav3, Ncan, Ndn, Ndrg2, Nedd4, Neto2, Nkx6-2, Npnt, Nrep, Nrxn2,
Ntrk2, Olfml3, Osbpl3, Paqr4, Paqr8, Pdia4, Pea15a, Phyhipl, Phykpl, Pik3ap1, Pkib, Plce1, Plpp3, Plxdc2, Ppp2r3a, Prkca, Prkce, Prr5l, Prrc2a, Prrx1, Ptbp2, Ptchd1, Ptn, Ptpn6, Ptprf,
Ptprz1, Rab6b, Rad9a, Ramp1, Rasa4, Rbm22, Rftn1, Rgs17, Rnf144a, Rpl19, Rps27, Rrn3, Rtn1, Rundc3a, Sacs, Sall3, Scg3, Scrg1, Sdc2, Sema4c, Serpine2, Sgip1, Ski, Skil, Slc1a2,
Slc1a3, Slc37a2, Slc38a3, Slco2b1, Smad7, Smap2, Snrpc, Sod1, Sowahc, Sox11, Sparcl1, Spen, Sptbn1, Strbp, Sv2a, Syn3, Syt11, Me1, Timp3, Tjp1, Tln2, Tmed2b, Tmem108, Tmem132b, Tmem176a,
Tmem234, Tmem254, Tmod2, Tnfrsf1b, Tnr, Trem2, Tsr2, Ttc28, Ttll7, Ttyh1, Tubb2b, Tubgcp5, Tulp1, Ubxn7, Vcan, Vps33a, Zcchc18, Zdhhc2, Zfp462, Zfp608, Zfp618, Zfp664, Zfp704, Znhit1

Study: GSE143144
